Organism: Homo sapiens
Source: Harmonizome dataset NIBR DRUG-seq U2OS MoA Box Gene Expression Profiles
Set type: drug perturbation
Association: gene-drug perturbation associations by differential expression of gene following drug perturbation
Measurement: gene expression by RNA-seq

Increased expression (1):
RPS29

Decreased expression (1):
KIAA1671

Set: BE-07-NI91_1uM
Dose=1uM, Isradipine, Calcium Channel Blockers targeting CACNA1C, CACNA1D, CACNA1S, CACNA2D1, CACNB2, CACNA1H, CACNA2D2 (Novartis, 3784)
Link: https://pubchem.ncbi.nlm.nih.gov/compound/3784
